RB1 KD human GSE50532 sample 619
Homo sapiens, Enrichr library Gene Perturbations from GEO

Study: GSE50532
Set type: genes differentially expressed after knockdown, knockout, mutation or overexpression of the named gene
Resource: http://www.ncbi.nlm.nih.gov/geo/

Up-regulated or higher (156):
ADGRL1, ALPG, ANAPC11, ANKRD36BP1, ATP5ME, ATP5MK, BIRC5, BRI3, BRK1, C15orf61, C1orf53, CCDC167, CCND2, CDKN3, CDR1, CENPW, CFAP73, CHCHD2, CIDEB, CMTM8, COMMD6, COPRS, COX6C, COX7A2, COX7B,
COX8A, CRYAB, CT45A1, CT45A2, CT45A3, CT45A6, DHRS2, ELFN1, EMC9, FANCD2OS, FOXK2, GAGE1, GAGE13, GAGE2E, GAGE8, GAL, GALR3, GCSH, GPR139, GSTO1, GTSF1, GXYLT2, H2BC7, HCN2, IFI27L2,
IFT25, IL18, INS-IGF2, INTS5, JPH3, KRT81, KRTAP10-7, KRTAP5-1, KRTAP5-3, KRTAP5-5, KRTAP5-7, LAMTOR2, LCE1E, LGR5, LINC00328, LINC01356, LINC02901, LKAAEAR1, LOC400590, LRRC3, MALAT1, MED27, MIR326, MIR339, MIR375,
MRPL33, MRPL41, MRPS18C, MRPS26, MUC12, NCOR2, NDUFA1, NDUFB6, NENF, NMU, NOL7, NUCKS1, NUDT8, PAGE2, PAGE2B, PCDHB5, PFDN4, PIANP, PIGH, PIM3, PLA2G12B, POLR2J, POP7, PTMS, RAB15,
RBP1, RBPMS2, RCN1, ROMO1, RPL22L1, RPL23A, RPL23AP7, RPL23AP82, RPL31, RPL39, RPLP1, RPS12, RPS13, RPS18, RPS19, RPS21, RPS26, RPS27, RPS27A, RPS29, RPSA, RPSAP19, S100A2, SEC61G, SEM1,
SERPING1, SLC61A1, SMDT1, SNAI3-AS1, SNORD116-14, SNORD3D, SNRPF, SOCS7, SPANXB1, SPANXD, TAFA5, TCF20, TMA7, TMEM126A, TMEM191B, TMSB15A, TNNT1, TOMM7, TPT1-AS1, TUBB2A, TUBB4A, UBE2S, UBL5, UCP2, UQCC5,
UQCRQ, VSTM2B, XAGE1B, ZACN, ZNF595, ZXDA

Down-regulated or lower (444):
CWC22, RAB27B, STX5, EFL1P1, CPM, SUCO, UBLCP1, HIBCH, PPIP5K2, MOSPD1, UBXN8, RAB8A, TTC4, SCFD1, MMUT, IFIH1, XRCC4, CCL2, GNPDA1, HAUS6, POGLUT1, BTN3A3, GDI2, CCNE2, ITGA2,
IFI44, PGM3, PLSCR1, TSPAN31, EID1, MIR517C, MICU2, CALU, ARL5B, PIGK, BBS4, CCDC14, SNX10, SDCBP, C10orf88, ACTR6, MME, RECQL, LOC653653, ZNF611, DHX36, ARL15, USP53, UFL1, MRS2,
C6orf62, DNA2, ZFP62, TPMT, SCML1, NUBPL, PLEKHA3, IKZF5, ZNHIT6, TMEM87A, SQOR, TXNIP, LINS1, PARP14, INSIG2, C1S, PARP9, SMIM15, ANKRD46, SKAP2, PNRC2, SNORA5A, ZNF143, TMEM267, ARSK,
MACIR, SAXO6, LYSMD3, MSMO1, CNOT2, ACAD11, ZNF24, DUSP6, CASP3, DPP4, LDAF1, NMD3, GABPA, SLC18B1, TRHDE, IL1RAP, BTN3A2, METTL14, SAMD9, WDR44, ZNF558, YIPF5, TTC5, GSKIP, JRKL,
OAT, GRAMD1C, NETO2, IL7R, IRAK3, MRE11, ATP2B1, BTN3A1, HERC6, KIFAP3, CLK1, BBS10, CASP7, IQCB1, PSMD5, COPB2, CLDN1, TIMMDC1, RALB, TSNAX-DISC1, GTF3C3, SLC16A7, PLK4, PTCD2, ROCK1,
RBM7, PFN2, RSL1D1, VPS33B, ETAA1, ATG4C, ANAPC4, GNAI3, NOP58, FANCB, ATXN7L3B, LNPK, TRPC1, TRIM5, NAA15, SLC25A30, TRMT61B, RO60, IMPA1, BBS7, SEPSECS, RFC3, IFI16, WASHC4, COPB1,
TDP2, TBC1D23, ABCE1, ASB7, ANTXR2, DNAJB4, FBXO3, ZUP1, SPOP, VEPH1, MORC3, PSG3, TTC14, SLC25A36, POGLUT2, DUSP19, KYNU, THOC2, POLR3F, ADGRL4, ERCC4, ZNF284, PAK1IP1, ATP6V1C1, PCOTH,
RBM34, TIPARP, SLC35A1, CENPQ, UQCRC2, SERPINB8, NT5E, UBR3, TMEM184C, PEX2, CYP1B1, LTA4H, AHR, ELMOD2, PLRG1, TFPI, ARGLU1, LAMA4, CCPG1, ABCB7, UPRT, SNORD22, TMED2, COMMD2, DKK1,
C4orf33, WDR70, SNORD49A, CLIC2, ZNF91, SNORD14E, TRIM23, MAD2L1, PRMT3, RRN3P2, RWDD2B, CPNE3, SNORD77, ACADSB, VEZT, AMD1, ANPEP, TRIP4, SPART, RIOK2, GALNT1, CCNC, ENTPD5, SNORA22, TM4SF1,
CDH6, GOLT1B, SC5D, HYCC2, ESCO2, METTL15, FAM114A2, IFIT1, DCPH1, AKR1C3, SLC25A40, KRR1, ETFDH, NBR1, PIK3C3, SLC28A3, TIGD2, TFAM, MNS1, EDN1, ATP6V0A1, SNORA4, FPGT-TNNI3K, RNGTT, ODR4,
TMEM161B, HBEGF, ZNF737, PMM2, CRISPLD1, PUS7L, DUSP10, NEDD4, NARS1, KLHL27, ARRDC3, NR2C1, TBC1D15, LAMTOR3, SNORD12C, STX12, DEPTOR, ABRAXAS2, METAP1, ERGIC2, PSG5, STXBP3, TLE4, TADA1, CEP44,
TMEM67, PI4K2B, SLC25A27, COPS2, M6PR, SNORD74, RAB14, SNORD45B, TFRC, ZNF721, IFT80, FBXO4, VMP1, NAE1, SNORD78, TNFRSF9, ALKBH8, DCN, SLC39A6, PDCD4, LMAN2L, OXR1, RND3, GEM, SLC6A15,
BTG1, ACSL1, RANBP6, MORF4L2, TAF7, DARS1, ZNF845, ACADM, VPS26A, LSG1, SLC44A1, COQ10B, UBA3, RAB30, OS9, SLC14A1, PTX3, SNORD27, CUL5, IL1B, SENP2, DPYD, FGD6, UTP14A, SNX14,
PLEKHA1, CSRP1, LRRC40, HOOK3, PRKAG1, SKIL, MFSD1, ALPK1, UGGT2, ASAH1, ARHGEF6, OSBPL11, VAMP3, ZBTB41, IDI1, MFN1, APOL2, VRK1, UTP15, LPXN, GBE1, RBM3, CDC40, LIPA, LUM,
SPOCK1, PHF11, ERI1, SERPINB5, SLC35E3, GBP3, TTC23, CLCN3, WDR75, EMP1, ZNF426, SAR1B, SERINC1, P4HA1, BLM, CFH, ANKMY2, PGBD2, SPDL1, SLCO1B3, EIF1AX, TNFRSF11B, WSB1, AP3M2, PSG4,
SRFBP1, JOSD1, PLS3, PGRMC1, LMBRD2, TRIM38, IFNGR1, MFAP3, PDE5A, CCDC43, ARFIP1, PNPLA8, PITHD1, ARRDC4, CRSP8P, FIG4, YEATS4, LRP12, PARPBP, ARHGAP18, MOSPD2, PIK3CA, MAPK6, HSD17B12, TRUB1,
TCP11L2, THUMPD1, SNORA20, HMGCL, BLOC1S6, FZD6, WDR5B, ANGPT1, STAG2, SNHG1, IBTK, SRGN, TFPI2, PLA2G4A, TAPT1, CLGN, ARMC8, NUP107, ARMC1, CDKAL1, MIA3, RB1, YTHDC2, PCAT4, MIR2110,
SNORD25, FAP, SNORD50B, B4GALT4, NUP43, CCT2, ELP2, HLTF, HSD17B4, GFM1, MARCHF7, PRPF39, SLC9B2, MBIP, SNORD59B, OBI1, RAB2B, NCK1, NOC3L
